nicardipine-3215
Homo sapiens, Harmonizome dataset CMAP Signatures of Differentially Expressed Genes for Small Molecules

Set type: small molecule perturbation
Association: gene-small molecule associations by differential expression of gene following small molecule perturbation
Measurement: gene expression by microarray

Increased expression (97):
ENTREP1 MED25 TSC22D2 KLF12 TM4SF20 GK2 SLC17A7 BCAS1 FRMD1 POU5F1B ARL3 KIAA0319L KRT83 DRC3 ST3GAL4 LIMS2 TNFAIP2 WNT5A TRPM3 GGA3 BAG4 C8orf17 CXCR2 TMPRSS4 CLEC11A
ENTPD1 CDK13 ZNF639 NFATC4 CTSF LINC03124 SMAD4 EFNB3 NOD1 CSNK1G1 SPON2 CLCA1 PSG4 NOP16 ICOS ARHGEF4 PRDM14 ATP2A2 CDKL1 AFAP1 AGFG2 GK3 WDFY3 CXCR4 PDE1C
FGF21 ERAP1 ASIC4 HTR1F ATP1A3 CA4 BTRC SEMA3F CCDC40 PML NGDN OMG LMOD1 SLC16A5 KCNN1 SCNN1A TRIM36 GAD1 SLC14A1 BLTP3B H2BC17 SNX13 HPN NPM3 ANKH
PPP1R15A GPR68 FBXO41 SYMPK SPARCL1 UBOX5 LILRB3 PRDM9 EMP1 TM4SF1 SAMD4A GPR143 SHFL PITX1 GPR183 TAGLN3 CDK19 PI4K2A OCA2 SHOX2 TESMIN SERPINB3

Decreased expression (99):
LAX1, TAGLN, ERCC4, AIPL1, CLBA1, PGR, ITGA10, WNT10B, CRYGC, BMAL2, GABRA2, BTF3P11, NPY5R, TLN1, LZTS3, KREMEN2, HAMP, MCC, AMPD2, RAPSN, TPST2, ADCY7, ZNF675, EPHA2, REEP1,
SLC67A1-AS, SERGEF, ACAD10, IFI35, ANP32A-IT1, HSPA2, ARHGDIB, AFF4, CD74, PIM2, CCDC198, ZNF219, SAMD9, ASH1L, EEF2KMT, CIC, TM6SF1, TUBA3C, VAX2, PIK3R5, KANSL1L, GTF2A1, RAB23, FARP2, ZDHHC18,
LZTR1, CA5BP1, OR7E156P, PAIP2B, FILIP1L, FADS2, C1orf54, SH2B3, GPRASP1, C22orf46P, C1orf159, PLA2G3, KLF7, PALM, TMEM212, CAPN15, GPX2, MAB21L4, DAGLA, RSPH14, MVP, CIDEB, LYZ, CLIP4, ASPHD1,
GPC3, LRRC37A3, DEAF1, LDHB, SERPINA5, PCDHB13, CASZ1, ZNF480, CBLIF, MTSS2, PIGN, SRD5A3, LRFN3, SLC26A6, DUSP13B, ZNF696, DPYS, H2BC14, CACNA1H, EXD3, R3HCC1L, MTA2, CSTA, CFAP45
